Gene set: (+)-Pulegone-200 mg/kg in CMC-Rat-Kidney-1d
Species: Rattus norvegicus
Database: Enrichr library DrugMatrix
Set type: genes differentially expressed in rat or human cells and tissues after a compound
Resource: https://ntp.niehs.nih.gov/drugmatrix/

Up-regulated or higher (283):
Acsl3, Slc7a7, Vps25, Selenop, Tst, Rpl6, Nr0b2, Ripk4, Atp5mc3, Adh1c, Gstt3, Etnk1, Igfbp3, Slc25a10, Stmp1, Pcmtd2, Glb1, Txnip, Tff3, Cyb5a, Tob2, Depp1, Papss1, Gabarap, Cisd1,
Ndufaf8, Mrpl16, Rin2, Cxcl12, Cideb, Mbd3, Bri3, Slc22a12, Nlgn2, Osgin1, Map3k12, Rabl6, Ddx6, Aifm1, Niban2, Serping1, LOC100125365, Wls, RGD1564906, Hmga2, Dsp, Use1, F5, Dnajc8, Ftcd,
Ednrb, Kgd4, Mpst, Glyatl2, Tfrc, Bdh2, Ergic1, Cisd3, Klc4, Tmlhe, Stradb, H1f0, Lypla2, Ifrd1, Cldn7, Nr1h4, Nap1l4, Ppp2r2d, Sat2, Cpt1a, Ppp1r1a, Sema6d, Kcna2, Pyroxd2, Cp,
Ppp1r1b, Dcn, Rpl21, UGT1A6, Guk1, Txn1, Acaa2, Per1, Slc17a5, Cdc42, Pecr, Col4a5, Mat2b, Dpp7, Rnf19a, Slc3a1, Hspb6, Mtarc2, Gclc, Pck1, Slc13a2, Slc20a1, Eif5, Ndufs7, Ankrd46,
Hao2, Sptbn1, Abcc4, Pcbp1, Myh9, Wsb2, Ddc, Nit1, Ctsh, Ntmt1, G6pc1, Hsd17b1, LOC103690178, Cyp2e1, Gnptg, Tacr1, Rhoa, Gss, Vmp1, Ciapin1, Ets1, LOC120102456, Enpep, Ivns1abp, Idh3g,
Kiaa1191, Plpp3, Uqcrc2, Gem, Cxcl10, Ppfia4, Hadh, Taldo1, Herpud1, Nedd4, Mcrip2, Ldhb, Tmem50b, Reep6, Sdhd, Pts, Msrb1, Itprid2, Ltbp4, Nipsnap1, Slc25a25, Acaa1b, Septin9, Septin4, Rps17,
Rbpms, Btg2, Chst10, Apoe, Palm2akap2, Tmed10, Hrg, Coa5, Tor1aip1, Acox1, Smagp, Anp32a, Gstp1, Adap2, Mrfap1, Prelid1, Hacl1, Tnfrsf12a, Agxt2, Pcolce, Ube2j2, Crem, Usp2, Upb1, Gc,
Jun, Ostf1, Slc25a33, RGD1561181, Id3, Epcam, Banf1, Nnt, Plbd2, Slc6a18, Galm, Rps15, Nme2, C13h1orf115, Ephx1, Cnn3, Rps20, Rarres2, Tmem252, Lrpap1, Ugdh, Klf6, Cipc, Bgn, Ivd,
Rps8, Cryz, C1qbp, Ptgds, Mdh1, Emc2, Cx3cl1, Crat, Ldha, Rpl10a, Sik1, Kmo, Ak4, Zfp36l1, Atf3, Manbal, Atp5pb, Ahdc1, Dpp4, Vegfa, Dlc1, Klf9, Atp1b1, Gldc, Itm2c,
Sumo3, Adora3, Mmp9, Tpt1, Ndufb11, Akr7a3, Khk, Snx5, Acadvl, Agrn, Lrp2, Tmed9, Osbp, Rps3a, Atp2b1, Rnps1, Lman2l, Hspa8, Pnpla2, Eps8, Pnrc1, Slc38a2, Zfp36, Btbd2, Ndufa3,
Immt, Tmem205, Ints13, Dusp3, Slc22a18, Mgp, Ttyh3, Smpd1, Psmd2, Gadd45a, Kmt2b, Thnsl2, Aldh6a1, Prodh2, Atp6ap2, Cdip1, Anpep, Stat3, Pxmp4, Rac1, Gstm1, Gsta3, Timm17a, Rap1gap, Cops9, Csde1,
Prdx1, Zbtb7a, Rmnd5a, Prss8, Ndel1, Aldh3a2, Psmd11

Down-regulated or lower (317):
Ncoa1, St3gal6, Acadm, Ethe1, Slc37a4, Apoo, Ubl3, Net1, Fam111a, Mgst1, Egf, Psma6, Sod1, Ppp1cb, Ndufv2, Lamtor2, Mpc1, Anxa1, Adi1, Tgm2, Cfl1, Mrps33, Chchd3, Cd74, Pttg1ip,
Ldhal1, Mrps23, Snx2, Hikeshi, Akt1, Klc1, Podxl, PTHR1, Pebp1, Atp5mc1, Apcs, Cdc50a, Cops4, Arf4, Sostdc1, Trim35, Psmb4, Wfdc2, Anapc11, S100a4, Pxmp2, G0s2, St3gal5, Rbis, Manba,
Washc3, Tbc1d10a, Sephs2, Lactb2, Slc48a1, Ibsp, Adam10, Ankrd13c, Hspe1, Sult1c2a, Vapb, Ints14, Ndufb5, Sephs1, Dohh, Atp6v1a, Kmt5c, Trir, Abhd17c, Zfx, Selenof, Bmal1, Maf, Rab29, Ppp2cb,
Pklr, Prdx2, Raly, Fhl1, Prph, Slc3a2, Cryab, Eef1b2, Dusp7, Atp5f1c, Dnajc9, Bkgd, Samm50, Scoc, RT1-DMb, Dstn, Snx6, Rrp1, Rpl32, Btf3, Zc3h15-ps3, Esd, Umod, Armc10, Pth2r,
Rps11, Rpl10, Acsm2, Swi5, Tspan8, Pdcd7, Gpbp1, Clk2, Alas2, Tceal8, Cib1, Tgoln2, Dcxr, Grhpr, Cggbp1, Rack1, Mrps25, Camk2n1, Rps19, Cela1, Snrnp27, Pdia3, Cth, Dram2, Ciao2a,
Atp5f1a, Rab11fip3, Ctsd, Pabir1, Rida, Rrp7a, Rbm10, Acat1, Clta, Smad5, Rbp1, Psat1, Acsl4, Uck1, Wdr1, Bola1, Cd63, Dio1, Psmb3, Lamp1, Gdi2, Rnf130, Grpel1, Hnrnpf, Serp1,
Sfpq, Acss2, Jade1, Pop5, Ran, Snw1, Klk1b3, Folr1, Lage3, Park7, Calb1, Igfbp5, Gsta2, C18h18orf32, Slc31a2, Ybx3, Aadat, Rab3ip, Tmed4, Gal, Tmem223, Slc7a12, Cops6, Babam2, Pllp,
Plrg1, Krt7, Slc25a4, Tmed2, Hbp1, Fbxo9, Cotl1, Nrep, Mal2, Slc16a1, Cmc1, Calm3, Ccni, Cycs, Gbe1, Tsc22d1, Prkd3, Eef2, Csad, Cops2, Pah, Bola3, Fxyd2, Ankrd10, Rps6,
Atp6v0b, Ndufa5, Fahd1, Zfp36l2, Srrm2, Tln2, Rab5if, Hnrnpk, Cwc27, Comt, Glod5, Nudt16l1, Ndufb10, Atp5f1d, Hspa4, Cbfb, Stmn1, Adhfe1, Tagln, Slc4a4, Pgk1, Cyp4a8, Smtnl2, Mrpl53, Psma5,
Ppp1r18, Arpin, Timm10, Btbd1, Hexa, Bckdk, Arhgef18, Gspt1, Rnaset2, Cox7b, Rnf10, Ahcy, Gatm, Tnfsf12, Nit2, Smco4, Cog2, LOC690109, Actl6a, Plau, Slc25a52, Htra1, Med1, Zfand6, Dusp2,
Ninj1, Fn3k, Fbp1, Bag1, Iah1, Dnaja2, Dhrs1, Bckdhb, Pitrm1, Tmem183a, Ltap1, Sdcbp, Hsd11b2, Nudt4, Lcp1, Pkig, Ypel3, Aqp7, Akr1a1, Vdac2, Setd3, Fam107b, Zfp638, Tmem14c, Pdia4,
Ssr2, Sparc, Gpha2, Slc6a8, Cyb5b, Psma4, Crym, Rpl23, Pgp, Krcc1, Hprt1, Acy1, Tram1, Ranbp1, Hnrnpm, Pdcd6, Tm9sf2, Acta2, Hspa5, Faap24, Ndrg1, Plpbp, Spp1, Fahd2a, Pacc1,
Lyz2, Nlrp6, Mavs, Psme1, Ehd1, Rab17, Mccc1, Spp2, Lamtor1, Dmgdh, Kank1, Defb1, Akr1b1, Timm23, Sub1, Psph, Parp16
